Gene set: GSE128730 7 V 6 NERATINIB HUMAN
Species: Homo sapiens
Database: Enrichr library RummaGEO DrugPerturbations 2025
Study: GSE128730
Set type: genes differentially expressed after treatment with a drug or compound
Resource: https://rummageo.com/

Up-regulated or higher (1012):
ABCA12, ABCC3, ABCG2, ABLIM3, ABTB3, ACAA2, ACD, ACKR3, ACOT11, ACSL1, ACSL5, ACSS1, ACSS2, ACTA2, ACTR3C, ADAMTS12, ADAMTS15, ADAMTS9, ADAR, ADAT1, ADGRA3, ADGRF1, ADGRG1, ADIRF, AFAP1,
AFAP1L1, AFAP1L2, AGA, AGO1, AGO4, AGPAT3, AHR, AIG1, AKR1B1, AKR1C1, ALDH1A3, ALDH3A1, ALDH3A2, ALOX5AP, ALS2CL, AMER1, AMIGO2, AMOTL1, AMPD3, AMZ1, ANK3, ANKEF1, ANKRD10, ANKRD13B, ANO1,
ANOS1, ANTXR1, ANXA3, ANXA8L1, AOPEP, APIP, APLP2, APOBEC3B, APOBEC3F, APOBEC3G, APOL1, APOL6, APP, AQP3, ARHGAP1, ARHGAP24, ARHGAP26, ARHGAP32, ARHGDIB, ARHGEF26, ARHGEF3, ARHGEF35, ARHGEF37, ARHGEF40, ARK2C,
ARL4C, ARNT2, ARPC1A, ARPC4-TTLL3, ARSD, ARSJ, ASAP2, ASNS, ASS1, ASTN1, ATG7, ATL1, ATMIN, ATOH8, ATP2B4, ATP2C2, ATP9A, B2M, B3GNT3, B3GNT7, B4GALT1, BACE1, BACE2, BACH2, BAIAP2L1,
BARX2, BAZ2B, BCL2L11, BDKRB2, BHLHE41, BIK, BLCAP, BLTP2, BMF, BMP2, BRCA1, BRD1, BRIP1, BRK1, BSPRY, BTG2, BUB1B-PAK6, C1orf116, C1orf74, C2CD2, C2orf68, C3, C4BPB, C6orf141, CA2,
CABLES1, CACHD1, CACNA2D3, CACNG4, CAMK2N1, CARD16, CARD6, CARD8, CARS1, CASK, CASP1, CASP6, CAV1, CAV2, CBLL1, CBR3, CCBE1, CCDC71L, CCDC9B, CCL13, CD1D, CD44, CD55, CD74, CD82,
CDC42BPG, CDC50B, CDCP1, CDH13, CDH15, CDK6, CDKAL1, CDPF1, CHAF1B, CHEK2, CHST11, CHST15, CIITA, CKMT1A, CKMT1B, CLCN4, CLDN1, CLDN7, CMIP, CMPK2, CNDP2, CNKSR1, CNTNAP2, CNTNAP3, COBLL1,
COL16A1, COL17A1, COL22A1, COL4A5, COL4A6, COL7A1, COL8A1, COLEC12, CORIN, CORO2A, COXFA4L3, CPA4, CPAMD8, CPT1A, CREG1, CRELD1, CRISPLD2, CRKL, CRMP1, CRYBG1, CSF1, CSRP2, CSTA, CSTB, CTSC,
CTSD, CTSH, CTSS, CUX1, CXCL1, CXCL16, CXCL5, CXCL6, CXCL8, CYP24A1, CYP27A1, CYP27C1, CYP2S1, CYP4V2, CYTH1, CYYR1, DACT2, DAPP1, DCAF12, DCUN1D2, DDB2, DDIT3, DDIT4, DDX3Y, DENND2B,
DHRS3, DHX34, DIO2, DLX3, DNAJA4, DNER, DNPEP, DOCK2, DOP1B, DPYSL2, DPYSL5, DSCAM, DSE, DSG3, DTX3L, DTX4, DUSP10, DUSP4, DYNLL2, DYNLT2B, DYRK1A, DYSF, E2F3, E2F8, EDARADD,
EFEMP1, EFNA1, EFNB2, EFS, EGFR, EI24, EIF4G2, ELAPOR2, ELF3, ELF4, EMC3, EN1, ENAH, ENC1, ENOSF1, ENTPD2, EPAS1, EPCAM, EPGN, EPHA1, EPHB2, EPHX1, EPN3, EPS8L2, EPSTI1,
ERAP1, ERAP2, EREG, ERP27, ESR1, ESRP1, ETS2, ETV6, EXOC3, EXT2, EXTL3, EYA2, F11R, F2R, F2RL1, FAM107B, FAM120AOS, FAM20C, FAM227A, FANCD2, FANK1, FAT1, FAT2, FAT3, FBLIM1,
FBLN1, FBXO32, FCGRT, FERMT1, FGFBP1, FGGY, FHDC1, FHIP1A, FKBP7, FKBP9, FLII, FMNL2, FMNL3, FNDC3B, FOXF2, FOXL1, FOXO3, FOXQ1, FRAS1, FRK, FRMD3, FRMD4A, FST, FTH1, FUT1,
FYN, FZR1, G0S2, GABBR2, GALNT15, GALNT3, GALNT5, GARS1, GATA4, GATA6, GBA2, GBP1, GBP6, GCC1, GDA, GGCX, GJB2, GJB3, GJB6, GLE1, GLG1, GLIPR2, GLIS3, GLUL, GLYAT,
GOLGA1, GOLGA2, GOLGA7B, GOLIM4, GPAT2, GPAT3, GPD2, GPR161, GPR87, GPRC5B, GRB10, GRB7, GREB1L, GRHL2, GRK3, GSAP, GSDMC, GYG2, GZF1, H1-2, H2BC5, HADH, HAUS1, HBP1, HCAR1,
HDAC11, HDAC9, HEBP2, HEMK2, HEPHL1, HEXA, HGSNAT, HILPDA, HLCS, HMCN1, HOXA10, HOXA7, HOXA9, HOXB13, HOXB3, HOXD10, HOXD11, HS3ST1, HSD17B2, HTR1D, HTR7, HTRA1, HUNK, IARS1, ICOSLG,
ID2, IDH1, IFI44L, IFIT2, IFNGR1, IFNGR2, IFRD1, IGF2BP3, IGF2R, IGFBP3, IGFBP7, IGFN1, IGSF3, IGSF9, IL1A, IL1B, IL1RN, IL20RB, IL22RA1, IMMP2L, INAFM2, INHBA, IRAK2, IRF1, IRF2,
IRF6, IRX3, ITGA2, ITGA3, ITGB4, ITGB6, ITGB8, ITPKB, IVL, JAG1, JAGN1, JCAD, JMJD7-PLA2G4B, JOSD1, JPH2, KCNJ15, KCNJ5, KCNK2, KCNS1, KCNS3, KDM4A, KDM5D, KDM6A, KIAA0040, KIAA1217,
KIAA1549, KIAA1549L, KIAA1671, KIF13B, KIF21B, KLF10, KLF4, KLF5, KLF7, KLHL22, KLHL3, KMO, KMT2E, KRCC1, KRIT1, KRT17, KRT5, KRT80, KSR1, KYNU, LAD1, LAMA4, LAMB1, LAMB3, LAMC1,
LAMC2, LAMP1, LAMP3, LCN2, LDAH, LDLRAD3, LFNG, LGALS9, LHFPL3, LHX1, LIPG, LOC102724023, LOC102724428, LOX, LPAR1, LPCAT1, LRATD2, LRIG1, LRP12, LYNX1, LYPD3, LYPD6, LYPD6B, MACO1, MACROH2A1,
MAMDC2, MANBA, MAP3K1, MAP3K4, MAP3K8, MAP7, MAPK13, MARVELD3, MAST4, MCC, MDK, MED10, METAP2, MEX3A, MFSD6, MGST1, MICAL2, MIMS2, MISP, MKRN2, MMAB, MMD, MMP1, MMP14, MMP2,
MNMIP1, MOB3B, MOCOS, MPG, MPP3, MPZL2, MPZL3, MRI1, MRNIP, MSL3, MSX2, MTMR14, MTSS1, MTURN, MTUS1, MUC16, MX1, MXRA5, MYB, MYH14, MYO18A, MYO1B, MYO5B, MYO5C, NAGK,
NAV2, NBPF1, NCKAP5, NCOA1, NCOA7, NDRG2, NECTIN1, NEDD4L, NEDD9, NEFL, NEFM, NEIL3, NENF, NF1, NFATC2, NFKB1, NFKBIA, NFKBIZ, NGF, NHSL1, NHSL2, NIBAN1, NID1, NIT2, NKX3-1,
NLGN4X, NLGN4Y, NMNAT2, NMRK1, NOMO3, NPC2, NPM2, NRCAM, NREP, NRG4, NSMAF, NTN4, NUP62CL, OAS1, OAS3, OGG1, OLFML2A, ONECUT2, OPN3, OPTN, ORMDL3, OTUD1, OVOL1, P3H2, P4HA2,
P4HB, PABIR2, PALLD, PANX1, PAPLN, PAPPA2, PAQR7, PARD6G, PARP12, PARP14, PARP8, PARP9, PATJ, PAX6, PBX1, PCDH1, PCDHGC3, PCLO, PDCD10, PDCD1LG2, PDE8A, PDGFB, PDHX, PDK3, PDZD2,
PEDS1, PER2, PERP, PGAP2, PGBD5, PGCKA1, PGPEP1, PHF2, PHGDH, PHLDB2, PIGS, PIK3C2B, PIK3IP1, PIK3R3, PIP4K2B, PIR, PJA1, PKP2, PLA2G3, PLAU, PLB1, PLCG1, PLCXD2, PLEKHG4B, PLEKHG6,
PLEKHH2, PLIN2, PLXNA2, PLXNB1, PMEPA1, PNKD, PNPLA8, PODXL, POLR2J3, POMZP3, PON3, POU2F2, PPARG, PPL, PPM1E, PRDM1, PRG2, PRKCG, PROCA1, PROKR2, PRRG4, PRSS23, PRSS3, PSD4, PSMC2,
PSME2, PSPH, PSTPIP2, PTCH1, PTGES, PTGFRN, PTGR1, PTGS2, PTHLH, PTK2B, PTN, PTPN14, PTPRK, PTPRU, PTTG1IP, PTX3, PXDN, RAB11FIP4, RAB17, RAB25, RAB31, RAB36, RAB38, RALGAPA2, RAP2B,
RASGRF1, RBBP8NL, RBM28, RBM47, RBP1, RBPMS, RCAN1, RCC2, RCOR3, REL, REPS2, RFLNA, RGPD1, RIGI, RIN2, RIPK4, RNASE3, RNASE7, RNASET2, RNF135, RNF138, RNF152, RNF19B, RNF213, RNF38,
RNF43, RORA, RP9, RPE65, RPL32, RPL9, RPS20, RPS4Y1, RPS6KA2, RPS6KC1, RSKR, RSL24D1, RWDD2B, S100A10, S100A11, S100A2, S100A9, SAA2, SAA2-SAA4, SACK1B, SAMD9L, SCAMP5, SCARA3, SCEL, SCNN1A,
SCPEP1, SDK1, SDR16C5, SDR42E1, SEC13, SEL1L3, SEMA4D, SEMA5A, SERPINA1, SERPINB2, SERPINB5, SERPINB8, SERPINE2, SESTD1, SETD4, SETD5, SFRP1, SFT2D2, SGPP2, SH3RF2, SH3TC2, SHH, SHISA2, SHROOM2, SHROOM3,
SIPA1L1, SIRT3, SLC11A2, SLC15A3, SLC16A2, SLC1A3, SLC1A4, SLC1A6, SLC22A3, SLC22A5, SLC25A13, SLC25A37, SLC35D2, SLC37A1, SLC37A2, SLC3A2, SLC40A1, SLC49A4, SLC52A3, SLC6A11, SLC6A9, SLC7A5, SLC8A1, SLC9A7, SLC9D1,
SLCO3A1, SLFN5, SLIT2, SLPI, SLTM, SMAD3, SMAD6, SMARCE1, SMG7, SMIM29, SMOC2, SMOX, SMYD2, SNAI2, SNN, SNX25, SOCS2, SOD2, SORBS1, SORL1, SOWAHB, SOX4, SOX7, SOX9, SPECC1L,
SPINT1, SPINT2, SPNS1, SPOCK1, SPRR1B, SPRR2A, SPRR2D, SQOR, SQSTM1, SRGAP2, SRPK2, SRPX2, SRXN1, ST14, ST3GAL1, ST6GALNAC2, STAP2, STAT3, STAT5A, STAT5B, STC1, STIM1, STON2, STRADB, STS,
STX17, SULF2, SULT1A2, SUPT6H, SUSD6, SVIL, SYK, SYNJ2, SYNPO, SYT12, TAB3, TACSTD2, TADA3, TALDO1, TATDN2, TBC1D3I, TBC1D8, TBL1X, TBX3, TCF7, TCF7L1, TEAD2, TEF, TENM3, TENT4A,
TES, TET3, TFAP2C, TGFB2, TGFBI, THBD, THBS1, THBS2, THNSL2, THRB, THSD7B, THUMPD3, THY1, TIMP3, TINAGL1, TLR2, TM4SF1, TMCC1, TMEM101, TMEM125, TMEM156, TMEM164, TMEM200C, TMEM40, TMEM52B,
TMEM71, TMEM98, TMOD2, TMPRSS2, TMSB4X, TMSB4Y, TMTC2, TNFAIP2, TNFAIP3, TNFRSF19, TNFRSF1B, TNFRSF21, TNFSF10, TNFSF13, TNIK, TNIP1, TNNC1, TNNI1, TNNT3, TNS3, TOX, TOX4, TP63, TPGS2, TRAF3IP2,
TRAPPC11, TRAT1, TRIB2, TRIM14, TRIM16, TRIM21, TRIM22, TRIM25, TRIM29, TRIM56, TSC22D3, TSEN2, TSPAN6, TTC39C, TTLL3, TUBB, TULP4, TXNIP, UBA7, UBAP1, UBB, UBE2D4, UBE2F, UBE2L6, UBXN10,
UFD1, UGT1A10, UGT1A3, UGT1A4, UGT1A6, ULBP2, UPP1, URGCP, USF1, USP18, USP40, USP9Y, UTP25, VAMP8, VANGL2, VASH2, VAV2, VEGFA, VEGFC, VGLL1, VGLL4, VHL, VNN1, VOPP1, WARS1,
WASL, WDR31, WEE1, WIPF2, WIPF3, WNT5A, WNT7A, WNT7B, WSB1, WT1, WWC3, WWOX, XDH, XKR6, XXYLT1, XYLT1, ZBED2, ZBED3, ZC3H12A, ZC4H2, ZDHHC13, ZDHHC9, ZFY, ZKSCAN2, ZNF133,
ZNF175, ZNF189, ZNF195, ZNF207, ZNF3, ZNF395, ZNF436, ZNF532, ZNF548, ZNF608, ZNF704, ZNF853

Down-regulated or lower (1098):
UBE2J1, HOXC6, ACTR1A, PM20D2, SLCO4C1, ERC1, TMEM185B, RIPK1, PIK3AP1, BDNF, ZNF334, FBN2, SERPING1, IKBIP, TAF3, PRDM4, ZNF730, LMF1, KDELR3, PGAP1, DNMT1, HSD3B7, ZNF34, TGFBR3, ZNF804A,
STARD8, CNKSR3, EIF3H, ELFN2, REEP1, MLF1, ACSM3, IL36R, SNRPC, METTL16, RGS12, CCND1, BTN2A2, PRDX3, BBS2, ZNF566, ERVMER34-1, LHX6, H1-0, NBPF8, IGF2BP2, IGF2BP1, RPS10, NES, EXTL2,
PDHB, DCAF12L1, NDUFB9, DSPP, MRPL13, CCN2, PDE6B, SMARCD3, ELOVL3, POLR1H, STARD13, DMBX1, ANAPC1, BEAN1, PFKM, DNMBP, CS, SNRPN, ADGRL2, NCAPD2, WARS2, WDFY4, PAK1IP1, EPB41L5, DPH5,
TOB1, KIAA0513, AP4B1, C1QL4, RBM17, CERS4, DEMA1, ZC3H7A, MSLN, ETV5, MYO3A, MAPT, TRIM58, GNL3, RAB6B, ALDH5A1, MOK, EGLN1, CORO1C, GEMIN4, MICU1, AFF3, PWP1, GTF2H4, TNFSF9,
RARS2, PDE3B, ZNF521, PPP3CA, ATP8B3, ADAMTSL1, TPM2, SNPH, RPL8, BEX2, DRC11, CAPNS1, PFDN1, SLC16A5, PTPRH, DPH1, ZNF519, LRCH1, ARHGAP44, TMEM176B, ROBO1, ZCWPW1, SOX12, ITPR1, SLC9A5,
GLB1L2, RANBP9, PRDM13, MGLL, TMEM74, CATSPER1, NOA1, ZNF75A, MCU, IGLON5, FBH1, AMFR, CCT3, GLS2, INSYN2B, ADGRD2, RAB3B, SNRNP25, MAP3K15, PTPRN2, AK1, CEP170, SMTNL2, NLRP1, M1AP,
CNTD1, MRAS, KAT6B, DTNBP1, GRAMD1B, LDLR, TK2, DNAJA3, SEMA4G, ZCCHC24, RBP7, HMX2, LLGL1, FAM50B, SPRED1, SBSN, MYO7B, GDF6, RPLP0, GNAO1, GRIK4, MGMT, UNG, SP8, PDE10A,
SYNGR3, STING1, CT45A10, FXYD5, POU3F3, KBTBD8, TEX19, POU4F1, APH1B, OSBPL6, RSU1, SCFD2, MYBBP1A, ANO4, SH2D2A, DAD1, GGH, SIGMAR1, RFC5, RAB5B, PDPR, GALNT17, GPANK1, DAG1, JARID2,
HAND2, CCDC12, TTK, MRPS9, PGGHG, TMEM106A, DIPK1B, CD63, PRKDC, IGFBPL1, PALM, GMNN, PRAME, PLPPR4, MYO1E, KATNIP, CFAP251, MYL6, SLFNL1, FHOD1, GPIHBP1, PELP1, SPATA6, ZDHHC11, SLC29A2,
METAP1, ORAI3, BAG2, SUOX, GRTP1, SMAP1, RNF41, HSPB6, PRRX1, DNAJC6, PARP3, ATP5F1C, SOAT1, CAMKK1, CREB3L1, QPRT, SLC35F2, NKX2-1, GAS2L3, YBX2, ARRB2, PRPF8, ATP5PB, NRK, RNF145,
PRMT5, NCR3LG1, EWSR1, SUGT1, GRIP2, OXTR, GSTM3, GNAL, UACA, GMPR2, CES3, KCNQ5, GPX3, DENND5B, MCAM, NOLC1, GDI2, ZEB2, RHBDL1, SERPINB6, ANKLE1, LMNB2, HEYL, GPAT4, PTS,
TSHZ3, HSP90AB1, RPL3, SLC2A3, BNIP3, PALD1, PLEKHA4, VPS36, RIMKLB, C1QL1, JRK, PSME3IP1, PDPN, MAEA, CCDC8, ABCB1, RFPL4A, ALPK2, PTGES2, GPR3, CDH11, BMP8B, CATSPERZ, ERBIN, LYAR,
TFR2, COPZ1, ANXA6, PTP4A3, TP53I11, PTMS, FUOM, MRS2, ABLIM2, MBIP, NIP7, H2AC25, STX2, NME1-NME2, PTK2, FGFR1, ARL2BP, ALKBH2, FGF5, CNNM1, SOX30, GRSF1, HOXC8, RAD21, DUSP12,
LUC7L, USP54, NTHL1, ZNF677, ZNF300, SNAP91, TUBB6, ZNF239, PIEZO2, CACNA1H, SLC25A23, PA2G4, CDK2, CPQ, RAP1GAP2, NR2F2, GNGT2, CTTN, SNX29, ECI2, NNMT, GAP43, SLITRK5, EEF1A2, ZNF582,
MRPS5, NTNG2, TNNI3, SEMA6B, AKIRIN2, SEC14L1, ETV1, PSG4, GPC6, RBFOX3, MRPS27, SMN2, MYG1, ITGA4, NACA, MCF2L, TMC7, NUP93, PGAM4, FHL2, SLC7A6, CSH2, CNTNAP1, TLE2, PTTG1,
CACNA1A, CPNE8, RAMP2, TRPM2, CTSB, SHC1, CHST10, YBX3, HMGA1, GOT2, OSMR, MRPS25, MMP19, SLC4A4, OLFML3, TFPI2, PDLIM3, EEIG2, OR2W3, RYR1, SKIC2, KCNH8, HLA-DQB2, TPM1, ZFYVE28,
BAIAP2L2, CTCFL, NRIP3, PLTP, PPFIA4, BAZ2A, CAVIN2, KYAT3, CCNB1, PSG8, STOM, CEP89, CLMN, RBMS3, SLC6A17, MMP24OS, MDGA2, ATP6V0A4, ADAMTSL3, EGFLAM, EDNRB, TIE1, APBA2, GPR156, RACGAP1,
ARHGEF25, PCBD1, SYNCRIP, HEATR3, BST2, ZNF354C, PIANP, NANOS3, CD68, CNN3, RSPO4, POLR1A, TSPAN14, MYL9, PRDM16, PALM3, MFAP5, MVP, COL25A1, PLPPR2, RSL1D1, PODXL2, PTH1R, DUS2, COX7A2,
REC8, DDX19B, VPS53, MED11, SFMBT2, SYNE3, CALB2, PSG9, GLYATL2, PPFIBP2, FGF13, ZP3, RGS3, SPTB, ARG2, ADAMTS6, COL1A1, ARMCX2, ZNF699, YWHAE, ZFAND4, PCDHB6, NT5E, GAPDH, ALDH2,
CLMP, NOP56, CLDN11, GGT7, IGSF1, FBLN2, NEFH, VCL, PLCB2, AP1G1, DPYSL4, KCNIP3, LARGE2, TRAPPC9, EIF4A1, RASSF1, SLC6A4, PCDH17, RUSC2, PHYHD1, ECSCR, ALG14, GTPBP4, FAM168A, UGT8,
PPME1, OXSR1, FAM43B, AMOTL2, C8orf88, CKB, KCNJ8, DCHS1, CECR2, ALX1, ITPRIPL1, PLCB4, F3, TGFBRAP1, SOX1, RGS14, MEIOC, NKD2, AGO2, CMTM4, RTN4RL1, FBLN7, MAP4, ATP5F1B, STAG3,
DCAF12L2, RPSA, FGFR4, IFI27, CHRNB1, TMEM43, ADGRA2, USP2, ABI3, BARHL2, SYN3, DNAH1, CRY1, MT1E, TTF2, KRI1, PALM2AKAP2, ADGRL1, NME4, EZR, ZSCAN18, LRRC8B, AFMID, FBXL7, SCN4A,
DBNDD2, ZYG11A, HOXC4, ZNF714, TSPYL5, ESYT3, CASP4, SDAD1, PDE1C, BTG3, KBTBD11, CNBP, CDIP1, FLNC, TTC28, RHOA, MAPK1IP1L, ANKFY1, KPNA3, DHODH, IL2RB, URI1, SCD, SHPK, NUDT3,
KRT18, NLGN2, TUBB4A, CHCHD1, CKAP2, RIPOR1, ESD, FLNB, DCLRE1B, SH3BGRL, SLC29A1, FOLR2, CXCR4, PLAT, PTH2R, TBC1D4, SRGN, PTPRS, TNS1, WASF3, GINS3, RPL14, MCM4, USP32, BCL6,
ORC3, ZNF431, APBB2, ADCY5, MX2, TRO, PYGL, UTP4, ANKH, TUFM, WDR77, ABCA3, SF3B3, RGS10, MOCS1, ZNF607, CACNA2D1, PRSS21, MARCHF3, ECHDC2, EPHB1, PRICKLE1, LAMC3, SYCE2, HS3ST3A1,
ELAVL1, RHOC, TSFM, ATP2A3, BTNL9, ALAS1, PCBP1, MLF2, PRKCA, TIMP1, GUCY1B1, CRK, ATP2A2, QNG1, HOXC10, OCA2, TIMELESS, IL18, DES, DLC1, FBN1, WNK1, EPDR1, SCN1B, ZNF257,
SLFN11, CCDC144A, IFITM2, BAIAP3, ORC6, EMP3, SEC31A, TUBA1C, ITGA7, HLA-DRB1, TWIST2, IL12RB2, C8orf33, COCH, PROCR, CPNE7, RND2, RABGGTB, RASSF2, RPS15A, FERMT2, ISCU, NUDC, BCKDHB, NOTCH2,
FOXRED2, EEF1G, NHLRC1, STXBP6, CYP26C1, ZEB1, NDN, NOB1, OXNAD1, LARP4B, FANCE, CLIP3, MAGEL2, TSLP, DKK1, TMEM74B, GIPC3, UQCC1, SPARC, SLC13A5, PEAR1, ORMDL2, CCN3, LAYN, GPC3,
NOL4, PRR13, ZHX1, SLC35A1, NCBP3, HHEX, PPP1R11, LYRM4, NCAM2, NOCT, FBXO17, STXBP1, FLT4, MYPN, MDN1, ADAMTSL4, SPSB4, LTBP3, TMEM200A, UBXN8, ZNF280B, CLUH, FOXG1, CDKN2C, DOCK3,
ZNF208, WDR37, ECM1, PDCD11, CYFIP2, ATP7B, SRRM2, SNTB1, DUSP5, PGR, GMPR, TAGLN, SNAPC1, C19orf12, MATN2, ENTPD1, SNU13, MYEF2, ICA1, ITM2A, MICA, CHRDL1, CLPB, ALDH1L2, PCDH10,
EPHA10, CDON, LRRC10B, OTOP2, TERF2, PLIN3, NEO1, TNXB, VCAN, SPATC1L, KBTBD12, UCHL1, ANAPC7, FGFR3, CAMK2G, RPL5, DEF6, DHCR24, PDE4A, TNFRSF8, NPRL3, ANPEP, CAPN6, DDX10, OBSCN,
IRAK3, TMEM14C, UCP2, TRPC4, VIM, RNF157, AP1M1, PCDHGB5, FKBP4, ZMYND11, RPS6KL1, GPR88, CHST6, APBB1IP, POLR2A, UQCRB, GRPEL1, CD40, RPL36AL, CYB5R2, GABRB3, KCTD4, HS6ST2, RFTN1, RAD18,
UBE3D, PLAGL1, ZNF382, PAICS, THOC6, TMPRSS4, STEAP1B, TRHDE, PSRC1, DTNA, MSRB3, SYT17, MRM3, FAM81A, ANKRD27, CTNNA1, POLH, CFAP46, MYOF, PTPRD, TDRD5, DARS2, IMPDH2, ENDOD1, SAMD4A,
IKBKB, RNF123, MYOM3, ESYT1, RPL4, ARC, TESC, RPL41, TTC14, LMCD1, FNDC3A, EIF3D, DCTN2, LARS2, PFKP, CTNND2, PABPC1, HPDL, PFDN5, PCDHB5, SLC4A8, EEF1E1, UNC13B, CNOT1, GSTT1,
SPRY4, MRPS11, ZFP82, MTHFD1, ERG, DFFA, AHNAK2, EIF3G, SEMA3E, FARS2, ARHGEF7, KCNQ4, MTFR1, KIF17, ARL10, DPH3, CMTM3, ASRGL1, AKR1E2, GPR63, APCDD1L, EVI5, ATP5MJ, EPB41L3, LPAR3,
NOP10, RPL15, VDAC3, IQGAP2, RASGEF1C, UQCC2, OAT, PPM1H, RASGEF1A, TANGO6, ZSCAN12, CREB3L2, DST, IPO5, KLF6, SHCBP1, MAGI3, LETM2, CRIM1, CXXC4, GSPT1, ANKRD1, PITPNA, FCHO1, GSTM2,
GATM, BEX4, DDX19A, AAAS, NBPF6, PCCB, SPRED2, MAPRE2, ELMOD1, TBX18, ARHGEF10, NT5DC3, SERPINE1, HHIPL1, SSBP3, CCL28, PNPLA3, ATP8B2, TIMM23, GSC, RTCA, DIAPH3, BCL11A, MYEOV, WNK4,
SLAIN1, PPP2R2C, RBMS2, PNMA3, NEK3, HMOX2, LHX8, GREM1, TCEA3, C19orf38, REXO2, KCNK5, POLR3K, SPINK5, BTN2A1, YWHAH, HLA-DRB5, TIMM22, MYRF, NUP153, GIT2, TASOR2, INTS6, RNGTT, CSPG4,
HSPA2, MAP1B, PKM, MLH1, SCN5A, SMURF2, GABRA5, CHRAC1, CDC37, PLK2, SALL2, PRKD1, TLCD5, TRIM9, ANO5, DAW1, RPL7, MEIS3, UAP1, TMT1B, CGREF1, LRRC3, CCDC80, S1PR1, CRTAP,
FOXD1, NRGN, NPTXR, MEI1, FGF1, AJAP1, TUBB2B, SATB1, ATP5MC2, CKS2, TCEAL2, GINS4, ADAMTS1, FANCA, BUB1, ESAM, CFLAR, SUN3, CELF2, FNDC10, R3HDM1, KIRREL2, MAP1LC3B, PCBP2, PSG7,
CTBP2, VAV1, PAFAH1B1, ITGA5, PRRC2A, FAM216A, PKN3, TUBB2A, NPR1, VLDLR, GDPD5, TENT5B, TRIM55, PRKAA2, C6orf47, SLC25A3, ANKRD17, SPMIP8, RPP25, ALPL, EHD2, TRAP1, NOP16, MC1R, WDFY2,
RHPN2, PXMP4, MAPKAPK3, EAF1, SAMD3, LIMA1, TRIM59, GFI1, DHX38, PLEKHG7, RAN, POLR2B, ACTN1, PLEKHG4, NCAPH, ZNF471, ARID3A, IL6R, ETV4, MRPL30, MYLIP, ARHGAP17, MAP3K12, PHYHIPL, TTL,
BEND4, MRPL46, ACOX2, OLFM2, PPRC1, CSTF2T, ATG16L2, FMN2, LIMS2, SPRED3, PBX3, FAM241B, PRC1, MT1M, COASY, ACSS3, GABRG3, EFEMP2, FYCO1, ZNF7, MAGEH1, AMPH, ATM, TMEM63C, ANKRD13A,
BRD2, CRHR1, ADIPOR2, KLHL35, PPY, THBS3, ACTN2, FAHD2B, FREM2, TXNDC5, CCDC70, SNAI1, VDAC2, RNF5, PDCD6IP, PFAS, RPL31, THSD1, SEC24C, IQSEC3, PLAC8, NAP1L3, SLC17A9
